Gene set: CPC007 VCAP 6H-mls-0315852.0002-10.0
Species: Homo sapiens
Database: Enrichr library LINCS L1000 Chem Pert
Set type: genes differentially expressed after treatment with a drug or compound
Resource: https://clue.io/

Up-regulated or higher (24):
- NOX1 (NADPH oxidase 1)
- IL12A (interleukin 12A)
- ATP5F1D (ATP synthase F1 subunit delta)
- ZSCAN12 (zinc finger and SCAN domain containing 12)
- NPAS2 (neuronal PAS domain protein 2)
- PPIB (peptidylprolyl isomerase B)
- TCF3 (transcription factor 3)
- HUS1 (HUS1 checkpoint clamp component)
- HUNK (hormonally up-regulated Neu-associated kinase)
- KCNK5 (potassium two pore domain channel subfamily K member 5)
- HSPG2 (heparan sulfate proteoglycan 2)
- NRG1 (neuregulin 1)
- NR4A3 (nuclear receptor subfamily 4 group A member 3)
- TAF6 (TATA-box binding protein associated factor 6)
- BNIP3 (BCL2 interacting protein 3)
- OR10J1 (olfactory receptor family 10 subfamily J member 1)
- HMOX1 (heme oxygenase 1)
- ANK2 (ankyrin 2)
- DTNB (dystrobrevin beta)
- ALDH7A1 (aldehyde dehydrogenase 7 family member A1)
- IGHMBP2 (immunoglobulin mu DNA binding protein 2)
- NENF (neudesin neurotrophic factor)
- PRDM5 (PR/SET domain 5)
- NPM1 (nucleophosmin 1)

Down-regulated or lower (22):
- ABCA1 (ATP binding cassette subfamily A member 1)
- ADAM28 (ADAM metallopeptidase domain 28)
- ADRA1A (adrenoceptor alpha 1A)
- ASB4 (ankyrin repeat and SOCS box containing 4)
- B3GALT1 (beta-1,3-galactosyltransferase 1)
- C2orf68 (chromosome 2 open reading frame 68)
- CACNA2D2 (calcium voltage-gated channel auxiliary subunit alpha2delta 2)
- CENPN (centromere protein N)
- CGGBP1 (CGG triplet repeat binding protein 1)
- CPNE6 (copine 6)
- CREBBP (CREB binding lysine acetyltransferase)
- DSP (desmoplakin)
- DYNLL1 (dynein light chain LC8-type 1)
- ELK4 (ETS transcription factor ELK4)
- ERAP1 (endoplasmic reticulum aminopeptidase 1)
- FGFR2 (fibroblast growth factor receptor 2)
- HNRNPH2 (heterogeneous nuclear ribonucleoprotein H2)
- MKNK1 (MAPK interacting serine/threonine kinase 1)
- PKP3 (plakophilin 3)
- PLS1 (plastin 1)
- SNHG20 (small nucleolar RNA host gene 20)
- SPACA9 (sperm acrosome associated 9)
